Organism: Homo sapiens
Source: Enrichr library LINCS L1000 Chem Pert
Set type: genes differentially expressed after treatment with a drug or compound
Resource: https://clue.io/

Up-regulated or higher (14):
HSPH1, HOMER2, BNIP3L, UTP14A, HDC, CORO1A, CAPRIN1, NR3C1, ADH5, DTL, PTK2B, PDE4DIP, CNMD, MELK

Down-regulated or lower (14):
- TOX4 (TOX high mobility group box family member 4)
- AK2 (adenylate kinase 2)
- CLN5 (CLN5 lysosomal BMP synthase)
- GJB5 (gap junction protein beta 5)
- ARHGAP28 (Rho GTPase activating protein 28)
- CD3E (CD3 epsilon subunit of T-cell receptor complex)
- LBP (lipopolysaccharide binding protein)
- RABEPK (Rab9 effector protein with kelch motifs)
- KCNJ12 (potassium inwardly rectifying channel subfamily J member 12)
- APOA1 (apolipoprotein A1)
- NUDT21 (nudix hydrolase 21)
- ADGRG1 (adhesion G protein-coupled receptor G1)
- DCAF6 (DDB1 and CUL4 associated factor 6)
- ATP5PO (ATP synthase peripheral stalk subunit OSCP)

Gene list: CPC004 VCAP 6H-inca-6-10.0
